Williams Rescuable Remyelinating P30 GSE128839 1
Mus musculus, Enrichr library RNAseq Automatic GEO Signatures Mouse

Study: GSE128839
Set type: genes differentially expressed between conditions of a GEO RNA-seq study

Up-regulated or higher (250):
4833420G17Rik, 4930526A20Rik, 6820431F20Rik, 9330132A10Rik, A930033H14Rik, Abca7, Abi3bp, Adamts13, Afmid, Agbl3, AK157302, Alas2, Amy1, Amz1, Angptl6, Ap1m2, Ap1s3, Apol8, Arhgef1, Arhgef16, Arid3c, Arl4a, Arl5a, Arr3, Arrb1,
Arrdc1, Atxn10, AU019823, B3gnt3, Bambi, BB114814, Bglap, Bglap2, Bhmt2, Bloc1s2-ps, Bnip5, Ca1, Camp, Catip, Ccdc42, CCL21C, Cd46, Cep135, Cerkl, Chat, Chil3, Cisd2, Cited4, Clec4g, Cnn1,
Cntnap2, Col24a1, Col6a4, Coq8a, Creb3l3, Crhr1, Cryba2, Scp2, Dand5, Dmc1, Dmgdh, Dnajb1, Drc1, Ebag9, Echdc2, Efna5, Epc2, Epha10, Fev, Fgl1, Fstl5, Gabra3, Gli1, Gm10251, Gm10273,
Gm10277, GM10717, GM10722, GM10801, Gm11993, Gm12191, Gm12418, Gm13127, Gm13690, Gm14117, Gm14165, Gm14336, Gm14398, Gm15302, Gm20449, Gm20479, Gm20537, Gm26983, Gm27021, Gm37240, Gm43302, Gm5987, Gm6283, Gm6680, Gm7067,
Gm7334, Gm8494, Gm9949, Gpr12, Guf1, Hapln4, Haus4, Hba-a1, Hbb-bt, Hkdc1, Hrk, Htr7, Ifi47, Il1rapl1, Itga7, Kcng4, Kcnj2, Kcnt1, Kctd15, Kitl, Kntc1, Lbhd2, Ldb3, Lime1, Lin28b,
Lin7c, Lingo3, Lrg1, Lrrc8b, Ltf, Ly6g6e, Mapk9, Marchf7, Matk, Matn1, Mbtd1, Mei1, Mfap2, Mlxipl, Mrgbp, Mrgprc2-ps, Msh4, Myo18b, Mzt1, Nbeal1, Ndst4, Ngp, Nkx3-1, Nmrk2, Nol4,
Ntf5, Otof, P3h3, Pakap, Papln, Pax5, Pbx1, Pcdha12, Pcdhb13, Pcsk9, Pde3a, Pgam2, Piwil1, Pla2g3, Pla2g4b, Pla2g4c, Plag1, Plin5, Plppr3, Pnisr, Pnldc1, Pnma6e, Pnma8a, Pnpla6, Podn,
Ppil4, Ppp1ccb, Psme2b, Ptpru, Rad9b, Rcor2, Rec8, Rgl2, Ripk4, Rnf44, Sag, Rorb, RP23-429G12.1, Rpl17-ps4, Rpl19-ps11, Rpl19-ps9, Rpl6l, Rps10-ps1, Rps15a-ps5, Rsad2, Rsph10b, Rspo3, S100a8, S100a9, Sell,
Sfi1, Sh3bgrl, Sh3bp1, Shfl, Sipa1l1, Slc16a6, Slc4a1, Slc5a5, Lat2, Smyd3, Snhg11, Spata21, Spmap2, Srsf5, St6galnac6, Stpg2, Stxbp6, Tardbp, Tcf7l2, Tcirg1, Tfr2, Tia1, Tmem191, Tmem215, Tnfaip8l1,
Tnip3, Tnnt1, Trim40, Trp53i11, Tspan10, Ube2v2, Unc119, Vmn2r118, Vmn2r55, Vrk1, Wdr73, Wnt5b, Xlr3a, Xntrpc, Ybx2, Yipf4, Ywhaq-ps3, Zfp296, Zfp346, Zfp474, Zfp518a, Zfp532, Zfp57, Zfp92, Zfx

Down-regulated or lower (250):
Cryab, Amdhd1, Tal1, Pllp, Gltp, Prox1, Mbp, Fezf2, Eml1, Gm11263, Rhog, Grik4, Ckap4, Pdlim2, Fermt1, Adcyap1r1, Gm8038, Gm10045, Rpl13-ps6, Rps6-ps3, Slc9a4, Teddm3, Erbb3, Ptprq, Gm28437,
Fkbp9, Bcas1, Tprn, Nr4a3, Hsd11b1, Cnp, GM20503, Mdfic2, Plekhg3, Sftpc, Gamt, Plp1, Gm5124, Mif-ps, Phlda3, Mcam, Hhip, Gpr37, Cldn14, Atp10b, Lgi3, Ier3, GM28555, Phldb1, Parvb,
Tmcc3, Gm9830, Gm7488, Foxd2, Tanc1, Unc5b, Tektl1, Wnt3, Pyurf, Dbndd2, Gm6882, Inhbb, Nck2, Gpr3, Mal, Pou3f1, Gm12411, Lipm, Tmem63a, Tspan2, Trf, Fa2h, Mag, Wscd1, Olig2,
Insc, Grm3, Gm20662, Gm10780, Gm12435, Elp6, Ccl21d, Kbtbd2, Sox10, Cldn11, Lhcgr, Vegfd, Hopx, Nxf2, Tspyl5, Clec18a, Igfbp4, Josd2, Batf3, Treml4, Klhl8, Rspo2, Vasn, Stac2, Opalin,
Maob, Agpat4, Gm28036, Tspan15, Mrpl35, Ntng2, Myrf, Pcdhgb7, Zbtb7b, Gm43802, Gemin4, Slc35b2, Rbpjl, Nnat, Gm7889, Lancl2, Gsn, Gm3055, Man2b2, Gpr161, Trem3, Tmeff2, S1pr5, Ptger3, Fibcd1,
Olig1, Neurod6, Fhit, Grp, Gm12416, Olfml2b, Gm28041, Luzp1, Ly86, Depdc1b, Plod1, Vpreb1a, Gm5778, N4bp3, Pacs2, Gm12070, Phf20-ps, Prph, Rnf122, Cmtm5, St18, Arhgef10, Amn, Ugt8a, Gm15387,
Smco3, Nuak2, Gldc, Lamtor3l, Lpar1, Cyp2j12, Btbd16, Taldo1, Sirt2, Gm3252, Micall1, Ak4, Nkd2, Sema4d, Ust, Zbtb16, Acp7, Gm19680, Trim54, Tmem278, Tmem267, Gadd45b, Tmem125, Dmrt3, Card19,
Homer3, Ermn, Ins2, IL1F9, Tpd52l1, Lynx1, Gvin2, Crlf1, GM15440, Wnt7b, Vmn1r4, Herc6, Dhrs7l, Tspan14, Plxdc1, Marchf8, Sptlc3, Cabp7, Sgk2, Mog, Samd11, Cers2, Cdc42ep2, Capza1-ps1, Gm2445,
Myo1d, Nkain1, Mobp, Vstm5, Elovl1, Gm10563, Prr5l, Chchd2l2, Gfra2, Ell2, Gtf2i, Mpv17l2, Hus1, Cnksr3, Chd9, Sstr2, Actg-ps1, Fam107b, Zfp983, Pxdc1, Gabra5, Prss54, Chrm4, Krt80, Plekhh1,
Slc44a1, Enpp6, Adss1, Msrb1, Ksr1, Gna12, Gm26712, Gm13136, Syt15, Il17ra, Casp1, Arpc1b, Myl4, Rbp4, Gjc2, Ppp1r14a, Gjb1, Minar2, Prr18, Frmd8, Macc1, Adamts4, Unc13c, Gm4994, Rassf5
